Gene list: TGFB1
Species: Homo sapiens
Database: Harmonizome dataset LINCS L1000 CMAP CRISPR Knockout Consensus Signatures
Description: transforming growth factor, beta 1. This gene encodes a member of the transforming growth factor beta (TGFB) family of cytokines, which are multifunctional peptides that regulate proliferation, differentiation, adhesion, migration, and other functions in many cell types. Many cells have TGFB receptors, and the protein positively and negatively regulates many other growth factors. The secreted protein is cleaved into a latency-associated peptide (LAP) and a mature TGFB1 peptide, and is found in either a latent form composed of a TGFB1 homodimer, a LAP homodimer, and a latent TGFB1-binding protein, or in an active form composed of a TGFB1 homodimer. The mature peptide may also form heterodimers with other TGFB family members. This gene is frequently upregulated in tumor cells, and mutations in this gene result in Camurati-Engelmann disease.[provided by RefSeq, Oct 2009] (NCBI Entrez Gene Database, 7040)
Link: https://ncbi.nlm.nih.gov/gene/7040
Set type: gene perturbation
Association: gene-gene associations by differential expression of gene A following perturbation of gene B
Measurement: gene expression by L1000 assay

Increased expression (250):
PEG3, STEAP1, F2RL1, SFRP4, THBS1, TM4SF1, COX7A1, IL1R1, MMP1, TUBB2A, EGR3, WDR7, SPINK1, SERPINF1, SGCE, COL15A1, GOLT1B, BAMBI, PRKAR2B, CILP, TIMM22, CYP1B1, AK4, CXCL8, GSTM3,
CHP1, DCN, THBS4, TFRC, ARID4A, ATP6V1D, NT5E, SPTSSA, MT1E, RARRES1, GUCY2C, CGRRF1, THBS2, MT1HL1, JPT1, IL17RB, TNNT1, BEX4, MT1H, FST, ALDH1A3, ADO, EVI2A, ENPP1, F3,
GMDS, MAFB, ISG15, TOX3, BCL10, KLF10, EGR2, RGS10, AZIN1, TXNL1, ZFPM2, RAMP1, PDCD4, S100A7, MT1G, DHRS9, CDC42, EPCAM, S100A14, MT1F, ATF3, DNAJB9, PDLIM3, GAS1, STAP2,
ACTA2, GCNT3, MIR22HG, MT2A, TFPI, GULP1, TSPAN8, CAMK2N1, SEC23A, GATA6, PLEKHF2, SERPINA5, CAPZA2, LCMT1, COQ8A, PTGER3, PLAU, SAR1B, HOMER1, NR4A2, TMT1A, CEL, DLK1, UBE2D1, EMP1,
GOT1, AFP, MDK, IFIT1, PKP2, UBE2B, CLDN7, DNAJB4, LCN2, MB, ASPN, PDCD10, BPIFA1, CLEC11A, PYCARD, MICAL2, PLN, MAFF, AP1S1, PHLDA1, CIAO2B, IL1RN, RAB25, ETNK1, SMS,
AKAP12, PDGFRL, BIK, SERPINB1, RNF128, GHITM, ATP6V1C1, CCK, CCL20, SSR3, KRT23, PPP2R3C, NDN, COL5A2, PUDP, FGL2, BID, PSMA5, RDH11, SKIC8, MOB4, SST, CRABP1, GABARAPL2, MLF1,
SMCO4, GPC3, SPON1, DEFB1, NHS, CYP51A1, SRPX2, G0S2, NUPR1, RELN, CITED2, MDFIC, MUC5AC, IDH2, TJP3, HSBP1, BMERB1, DSP, OSR2, MT1X, ACSL3, KLF6, NUDT9, MRS2, COLEC12,
PHTF2, DCTPP1, RNF144A, DCK, HOXC6, LRRC15, SLC35D2, C14orf132, IER3IP1, TMEM14B, TMC5, ASRGL1, CMAS, PTGS2, NEU1, BACH1, TM4SF4, EAPP, SULF1, RABGGTB, ZNF277, TXNDC9, PHLDA2, BPHL, WTAP,
ACTG2, GREM1, ABAT, MED7, SERPINB9, SLC9D1, ELK3, SMPX, CNN1, SGMS1, DOK5, MFAP5, GREB1, RNF139, COG5, CFH, NR1D2, SSR1, MGP, FILIP1L, GTF2B, SNAI2, UGP2, SLC38A6, DDIT3,
GBP2, COL10A1, CHN2, TBPL1, MYBPC1, CLTB, ANG, HTR2B, ROBO1, PEG10, ZFYVE21, MXRA5, SLC44A4, RTN2, NAA50, CCNG2, TUBA1A, RPRD1A, CCN2, FXYD3, CASP4, PRR4, INHBA, SELENOT, TSPAN6

Decreased expression (248):
MAP7, GNAS, CXCL14, AUTS2, GRIA2, CD320, HBB, MET, SLC39A8, CPA3, RHOB, CST7, AKAP8, PRAME, RRBP1, NDNF, KDM5D, SLCO1B3, RPS4Y1, NTRK2, LIMCH1, AQP3, TPSAB1, IL13RA2, LGR5,
AQP1, STUB1, TCTA, HMG20B, NUCB1, C1QB, PGGHG, TRAF5, MSN, SLC6A8, JCHAIN, NAV2, FBXO11, OLFM4, SLC17A3, CD40, S100A8, NNMT, RBM34, FCN3, KRT7, KANK2, ALOX5AP, GANAB, SLCO4A1,
GALNT2, EIF1AY, NME4, SMARCA4, APMAP, COPS7A, CYP2A6, FASN, PNISR, GSTP1, MAGEA3, MSLN, LTF, LAMC1, YTHDF1, HGSNAT, ERBB2, DNM1, CD81, LMO3, TGFBI, FBN2, TLE4, ACADVL, CPS1,
TMEM176B, DNAJA3, CCN3, CACNA2D2, CPB1, MSX1, HDAC6, MS4A3, ALDH8A1, C1QA, G6PD, SLTM, BCAP31, ITGB4, ANOS1, DHFR, FSTL1, CELSR1, COL4A3, PTCH1, RSAD1, LUC7L3, SFTPD, CHI3L1, TIMELESS,
HSPB1, PRKD2, GUSB, FOLR1, DNMT1, KRT6A, CYP1A2, ABCA2, FOXM1, PRKCSH, ZNF512B, WDR6, SLC2A5, RBPMS, KIF20A, SPOCK1, PAN2, INPPL1, ORC1, TNS3, PRDX2, COL4A1, NCOR2, ITGA3, KBTBD11,
LIG1, S100A12, NUMA1, NEBL, EZR, BHMT2, CD163, SPATA20, RNASE2, DDR2, PLTP, FZD2, HNRNPH3, PDE4D, PLXND1, PAQR6, RET, HCLS1, DACH1, FCN2, ZNF692, RBCK1, IRAK1, CDK5RAP3, ACSL1,
GOLGA8H, CA12, SLC2A1, RALGDS, CHST11, LAMA5, COL9A2, SRRT, ADAT1, MCCC2, ACTB, CYP2B6, PARP6, HEY1, UBR4, UBE3C, GATA2, GGT1, SRPRA, ACTN4, PCDH9, PPP2R2B, TRIP6, S100A4, LAPTM5,
LAMP1, RHOBTB3, GNG11, MLEC, DDX3Y, MICAL3, SMARCC2, NES, TCN1, P3H2, MCM5, TRIM28, SCD, GPX3, PFN1, ELANE, CIT, RGS5, ITGA8, SPEN, MTR, DKFZP586I1420, CTBP1, SH3BGRL, PYGB,
DCAF8, ICMT, VOPP1, MAP3K5, ADARB1, ADGRA3, MAGEA12, DUS1L, DMPK, VAMP1, XYLT2, NEFH, APLP2, UCP2, RETREG1, NDRG3, ENPEP, GDI1, SALL1, GYS2, LONP1, CYP2C8, MBOAT2, SLC3A1, IVNS1ABP,
KDR, MFAP3L, SRGN, CTPS1, COCH, DVL1, SHMT1, PILRB, ZDHHC11, MTCL1, CSAD, MGRN1, ARHGDIB, KCNJ16, MAGEA11, ENO2, RHOH, SNRNP70, PON3, ACTMAP, KLRF1, PLCB3, PPFIA1
